Set: 24hr lomustine
Species: Rattus norvegicus
Database: Enrichr library TG GATES 2020
Set type: genes differentially expressed in rat or human cells and tissues after a compound
Resource: https://toxico.nibiohn.go.jp/english/

Genes (30):
Aox1, Ca2, Ccnb1, Chtf8, Col1a1, Cpt1a, Dcun1d5, Eva1a, Fam78b, Fastkd5, Ferry3, Gtf2f1, Helz2, Hmmr, Jchain, Kif20a, Kifc1, LOC100912622, Mettl5, Mylk, Ncald, P2rx5, Plec, Rexo4, S100a9,
Socs2, Tm2d1, Ube2c, Vnn1, Zbtb20
